CPC004 HEPG2 6H-oxibendazole-10.0
Homo sapiens, Enrichr library LINCS L1000 Chem Pert

Set type: genes differentially expressed after treatment with a drug or compound
Resource: https://clue.io/

Up-regulated or higher (77):
ABCF2 ACTG1 ADCYAP1 AHSA1 ANXA7 APPBP2 ARFGAP1 ATG9A ATP2B1 CALU CAPN10 CARMIL1 CASP1 CAV2 CCDC22 CCL5 CDC40 CES2 CFH CHD8 CHMP1B CLDN7 CNPY2 COIL COPS7A
CORO1A COX7C CREB1 CREB3L1 CTBP2 CYLD DKK3 DMWD DNAJC12 DPM2 DPT DTNB EDEM3 EHMT1 EI24 ERVMER34-1 FAM149B1 GHITM GOLGB1 GRN HEBP1 HLF HLTF HTR5A IFNAR1
IL1R2 JPT2 KCNJ1 KIF5C KLHL26 LEPR MAB21L1 NOP14-AS1 NOX4 NPM1 NPM3 NR0B1 RAD9A RASGRP2 REEP5 SH3BP5 SLC5A6 SPAG7 TCERG1 TSC22D3 VPS26C ZNF783 ZNF787 ZNF79 ZNHIT2
ZNHIT3 ZNHIT6

Down-regulated or lower (63):
RPL18 ABCE1 ICAM3 IL6ST KIRREL1 PLSCR2 PLXDC1 TP53BP1 SRPK3 BCAP29 IGF2R POLR3F TMT1A SFRP1 NAV2 PLXNB1 PLXNA1 ERC2 FKBP4 SLC3A2 RFPL2 CASKIN2 SPINK2 SPPL2B SNAPC3
PDE4DIP CDK13 SLC29A1 ACTL6B IPO9 SLC22A1 DNMT1 WSB1 GFPT1 NRSN2 PLSCR1 CHML NRP1 PODXL SLC38A6 SLC38A7 CXCR4 SOD2 PRX ASAP3 FEZ2 SLC26A1 AGPAT5 SRC CRKL
RETREG2 SQLE GDI2 LAMB4 L1CAM CCNC SRGN RNASEH2A PPP1R14B NRTN SIKE1 SOX11 SSTR3
